Screen: Cell-essential genes in 647V
Species: Homo sapiens
Database: BioGRID ORCS
Description: To identify gene hits at an FDR < 0.05, ORCS estimated FDRs for the CERES Avana dataset using customized gold-standard positive and negative sets of genes. The custom positive set included genes essential in at least 90% of cell lines in both the CERES Avana dataset (PMID:29083409) and the 10 lines included in Bertomeu et al. (PMID:29038160). The custom negative set included genes essential in zero cell lines from one of the two datasets and in <=10% of the other dataset.
Cells: 647V (Cancer Cell Line)
Setup: Timecourse, 21 Days
Phenotype: cell proliferation
Library: Avana (CRISPRn, knockout, Cas9)
Format: Pool, negative selection
Genes scored: 17670
Analysis: CERES
Hit criterion: Score.2 (FDR) < 0.05
Study: Meyers RM (2017), PMID 29083409

Hits (1965):
FARSB PSMA3 RAN BUB3 AIRIM PSMA6 CDC123 NCBP2 YRDC ATP6V1B2 EEF2 RPL12 CCT3 SNRPA1 RACK1 RPL37 DPAGT1 CDC45 RRM2 SNRPD1 EIF2S1 TXNL4A POLR2L SARS1 PPWD1
SS18L2 PSMD7 CHAF1B PSMD14 KIF11 DBR1 SF3A1 PSMB3 ESPL1 WDR82 SNRPD2 RPS6 POLR3A PSMB5 SNRPF NOL10 ATP6V0C TBC1D3C POLR2I MASTL UTP4 POLR3H CDK7 SNRNP200 RFC3
SBDS GINS2 SMU1 RPS20 PRPF19 SNRPB RPS11 SPC24 PCNA MED30 UTP15 DDB1 WEE1 MMS22L POLR3B RNGTT FAU POP5 ATP6V1F KIF18A VCP CDC23 CDCA8 SF3B5 TUBB
PDCD2 MYC RPS13 DTYMK NELFB POLR2J VPS25 NEDD1 RRM1 TRMT112 WDR43 LSM2 TCP1 PFDN2 EMC3 PRELID1 CENATAC HAUS5 OSGEP MIS18A CHEK1 CCT4 RPL23 NACA PSMA1
PAFAH1B1 KPNB1 ANKLE2 ETF1 LRR1 INTS3 LONP1 CDK1 POLR2A RPS29 YARS1 NCAPG RPP21 CDC16 HNRNPK INTS11 EIF2B3 HAUS1 POLR3K SRSF7 TIMM10 ALG2 RPL11 ATL2 POLR2E
PHF5A LSM8 WDR18 RUVBL1 NUDT21 SNAPC1 GEMIN5 RPS16 CDC20 ATP1A1 GTPBP4 RPL14 UBL5 SFPQ ATP6V0B AFG2B ELOB SNRPE RPL4 PRPF31 DYNLRB1 AARS1 XRCC6 RPL9 RUVBL2
COPS6 PSMD4 POLR1C DUT PLK1 DONSON TUT1 LUC7L3 VMA22 SYS1 SRSF2 BUD31 MAK16 ADSL CRCP DNAJC17 SF3A2 SOD1 PDCD11 ZMAT2 RPL7 CDC5L CHMP6 RNPC3 CENPW
ALG11 CIAO3 ALDOA NARS1 THAP1 DDX49 POLE2 CLTC YJU2 NIP7 POLD3 DHX37 TBCB RPS15A TIMELESS XPO1 COPB1 CLNS1A ELP5 BRF2 POLR2B EIF3A RFC2 PDRG1 RCC1
TOP2A COPB2 GSPT1 GPN2 CDC27 PSMB4 RPL18 FEN1 ATP2A2 PSMA5 ACTR2 SOD2 DHX15 SRP14 PGD MED8 ARL2 RPA1 RPL27 SSU72 BIRC5 ATP6V1A RPLP0 USP5 TBCA
TXN CPSF4 SMC2 SNU13 ORC6 PUF60 DNM2 GUK1 ZPR1 CFAP298 CSNK2B GPN1 LTO1 RBM25 SNAPC5 SRBD1 XAB2 KARS1 ANAPC11 NIFK SF1 PRMT5 VHL HSPA9 NDC80
SPOUT1 RAE1 EIF4A1 WDR75 DDX41 POLR1A CIAO1 RPS19 WDR7 PRPF8 POLR2C RABGGTA SF3B4 CTCF TRRAP DYNC1I2 WDHD1 POLR2K PSMB6 BUB1B PRPF38B LSM7 GMPS COPS5 FBL
SDE2 COPA ERH PELP1 INTS9 URB1 PRPF38A SF3B1 TRNT1 U2AF1 PPP1R12A TSR1 PFDN1 RAD21 DHDDS TBC1D3H EMC7 DTL SEC61A1 CPSF3 MVK PSMA4 RPL24 EXOSC8 DHX33
DAD1 PRC1 SNRNP25 MARS1 HAUS4 CWC22 MED11 MTREX CCNA2 RPN1 YARS2 RRP12 POLR2D GRB2 RPS17 IMP4 NEDD8 TOMM22 ATP6V1G1 UBR4 SRSF3 DCTN5 DDX55 CDIPT AP2S1
POLE ACTL6A EIF4A3 GTF2A2 RPL17 SUPT6H RPL7A PMPCA DYNC1H1 GINS1 SMC3 RPP30 TTC27 PMPCB MTBP RBM22 SAE1 PRMT1 RPS14 SCAP CENPK PPP1R8 TARS1 SEC13 ELL
ANAPC4 CARS1 EIF3G RPL10A WDR5 NUS1 DHPS NCBP1 ELP6 SPC25 RPAIN GAPDH WDR77 PSMA7 RPLP2 MCM6 SRP54 CDC37 EMC1 RIOK2 RPL8 TAF6 NRDE2 RPL3 MCM5
ANAPC2 RPS28 WDR12 USP36 MDN1 EIF5 RPS3 H3C15 ECD EIF3CL TUBGCP2 RPL19 PRIM1 CDC7 WDR74 MCM7 NHLRC2 NSF EXOSC4 HARS1 MARS2 CCT2 SNW1 MCM2 U2AF2
UBE2N TONSL NOC3L TUBG1 LETM1 RFT1 RPS9 MTOR SHQ1 GTF2B PCBP1 PSMA2 RPS3A HINFP RABGGTB TFRC RPL32 PWP2 SNAPC2 TAF1C TRIAP1 RPL18A SF3B3 PKMYT1 DARS1
IMP3 MRPL33 SLU7 NUP93 MAD2L2 CFLAR SAP30BP RPE RPS8 RPS12 CIAO2B DMAP1 FOXD4 YKT6 SMN2 MIS18BP1 SLC39A7 PPA1 NAA50 ACTB QARS1 UTP20 KRR1 RPAP1 DDX54
HYOU1 BUD23 OIP5 POLR2G UPF2 TRAPPC4 EXOSC6 SBNO1 ZNHIT2 UBTF CPSF1 WDR55 TRAPPC3 NMT1 METTL16 NAA15 DCTN6 DDX56 DDX10 PPP4C SNRNP40 NUP43 CHERP NOL6 TERF2
SNRPG MED6 ARMC7 HSPE1 COG3 PSMC3 NUP205 SRP72 IK GGPS1 CDK9 RPL31 EXOSC2 CKAP5 SYMPK TINF2 NOP10 CSE1L SF3A3 RRN3 ACTR8 ZMAT5 ARIH1 SUPT5H DDOST
PPP1R2 PYROXD1 TOE1 NUP85 NFS1 DPH3 TRAPPC8 KANSL3 HSPA5 ATP6V1E1 RTCB KCMF1 GEMIN6 NBAS ELP3 NOL9 HNRNPU SNRPD3 VARS1 PABPN1 AQP7 NOP16 SNRNP27 METTL3 CHD4
ISCU CAPZB PPP1R7 IARS1 SYF2 GRPEL1 CDK2 TANGO6 SENP6 EIF1AD SSRP1 RBM8A LYRM4 LSM6 PSMC5 SNAPC3 RAD9A FNTB TNPO3 GMPPB RPA2 RPS27A BANF1 RACGAP1 PSMD3
PSMD6 POP7 PHB2 AHCY HDAC3 THOC3 EXOSC5 ISY1 WNK1 PAM16 AURKB RPP40 INCENP RPL5 CPSF2 WARS1 SNRNP70 PRPF40A ALG14 RMP64 TRAIP EMC4 UBA2 PHB1 ACO2
NUDC METTL14 ZC3H8 ILF3 NDOR1 UBE2M COPS3 EIF2B2 WBP11 CCNH PSMC2 SF3B2 LSM3 WDR48 RSL24D1 HEATR1 TPR DHX8 GPN3 NUF2 ILF2 NRF1 EIF3E COPG1 TICRR
SAP18 PLK4 TAMM41 ZNF830 RBM48 NUP133 PTPN23 NVL HNRNPC PRPF4 THOC7 CHMP5 FCF1 PRPF6 MMS19 CLP1 EIF2B4 PIK3C3 CTDP1 PPIL4 AQR POLR1B UBE2I ALG1 ELP1
RBM17 GTF2H4 CCT8 CENPN RSL1D1 ST20-MTHFS CNIH4 NOB1 RBBP5 TAF7 CREBBP PSMB2 PFDN6 NOP58 MNAT1 GNB1L DDX42 BMS1 ARCN1 TRAPPC1 POLR3E GGTLC2 KIF23 SCFD1 POLD1
SUGT1 CCNK GTF3C6 CIAPIN1 TOMM20 RPL26 RPA3 TPI1 NRBP1 CTPS1 EPRS1 MCM4 SRRM1 SACM1L DNAAF10 MVD DDX23 RNMT RPL38 SUPT16H MED17 RPL36 PSMD2 PABPC1 CDT1
SMG1 PES1 VMA12 SNRPC INTS5 HSPD1 ACTR1A ECT2 ANKRD20A2P PMF1 NMD3 HMGCR KRI1 PPAN WDR1 TUBGCP5 GET3 RANGAP1 NHP2 PRELID3B PCBP2 RPL13 TRAPPC11 RPS25 NAPA
SRSF11 NOP56 RPS15 PSMG4 DDX47 WDR3 PSMC6 CHMP2A H2BC11 UTP23 MAT2A NOP2 ABCE1 VIRMA NSMCE1 TAF1B TOMM40 NOC4L MRPL21 SNIP1 URI1 PRPF3 AURKA UFD1 SPCS3
PAXBP1 RPL27A RPS24 PELO LSM4 GINS3 IARS2 RFC5 EIF3M ZBTB11 SUPV3L1 RGPD6 RPP14 HNRNPM POLR2F CHAF1A HNRNPH1 TKT HARS2 DHFR NUTF2 EFTUD2 MFAP1 PPAT COPZ1
SEH1L SRFBP1 COPS4 LARS1 PLA2G10 CACTIN TTI1 KTI12 TOP3A PSMB7 KRABD5 RTRAF RPL15 MRPL10 ERCC2 SNRNP35 GINS4 RBM19 GTF3A HAUS6 PAF1 TAF5 ACTR6 ENO1 EXOSC10
ZNF207 MRPS23 USPL1 SETD1A IPO9 CTNNBL1 SART3 EIF3I HJURP ANAPC1 PSMD13 CMPK1 INTS4 RRS1 URM1 RBBP8 FDXR EFL1 EEF1G SMNDC1 EEF1A1 TBCC CCAR1 SMC4 EPN3
PDCD5 MRPS21 POLR3F HAUS3 KAT8 INTS6 CDC40 TELO2 CUL2 RBBP6 SNUPN UTP3 VPS28 FARSA GTF2E1 TMA16 SRSF1 YPEL5 VPS18 CHMP7 DDX24 CENPA PI4KA PPP1R15B NPLOC4
ATF4 CHCHD4 INTS1 POLR3D RPL35 GARS1 PREB UBA3 MBTPS1 HMGCS1 NAE1 ASNS INTS12 SNAPC4 TSPYL5 RBM14 GTF2A1 UBAP1 CRKL SGO1 EMC2 RPLP1 PKM ZCRB1 UPF1
SPCS2 VPS41 RPS2 TSEN54 EARS2 ACTR10 EIF3D CSTF1 RBBP4 GET1 BRF1 PPARGC1B INTS8 CNOT3 RIC1 UBE2H DDX18 PSMD1 SLC7A6OS POLR3C TRAPPC5 NLE1 IPO13 CDC42 NSMCE3
MRPL57 FBXO5 MAD2L1 MRTO4 GEMIN4 CTU2 BARD1 DCTN3 PAK1IP1 RBM39 CRNKL1 NOP9 ATR GBF1 RCL1 SSB LSG1 NUBP2 POLR1E IPO11 TMEM258 POP1 RPS18 HAMP ANAPC13
TUBGCP4 DNAJA3 TUBA1C AP2M1 MAD2L1BP RBM28 SON CDCA5 EMC6 EIF5A AGAP6 CDC6 KIN PLRG1 COPS8 RAD17 HYPK TBL3 GFER MED7 EIF2B5 FDPS PDS5A AK6 COPE
HSCB EIF3B KDM8 ELAC2 PAICS RPP25L EIF3F COX7C RPL37A PPP6C PCID2 ALDH18A1 RRP7A CHORDC1 THG1L CEBPZ TARS2 FAM25G TPT1 XRN2 CDC73 PHAX ATIC PPIL2 MRPS11
CCDC86 GTF2H2C ESS2 UQCRH ZNF559 SEC61G LTV1 MEPCE BYSL EBNA1BP2 AFG2A STIL MED22 INTS7 TMED7 ZBTB17 PSMC1 NUBP1 SDHB RTF2 ZNF492 SKP2 GTF3C2 RPL34 MRPL43
SMG6 VMP1 NXF1 KAT5 PCF11 THOC5 ALG1L1P GPS1 RAB6A SART1 ZNG1B RPTOR TUBA1B YEATS4 PPIH CEP43 EIF6 TBCD RPIA TLN1 CPSF6 EIF2B1 ANAPC5 TARDBP SURF6
MIS12 MED9 NCAPD2 BOP1 EXOSC3 FAM86B1 PPP1R11 YEATS2 TAF2 CYCS TXNL4B CHCHD1 ELP2 PTPN11 PGAM1 RPS23 NAPG POLR1F VPS51 TSG101 EIF4E RPS7 PGS1 UQCRFS1 HNRNPL
OTOP1 BANP NR2C2AP NCAPH HSPE1-MOB4 RARS2 RARS1 ZNF236 ZBTB35 POTEG TP53RK GNL2 BRIX1 ADAT2 UMPS FIP1L1 MCM3AP MED4 SNAP23 RPAP2 SF3B6 PPP2CA MRPS5 CMTR1 PNPT1
CNOT1 NOP14 MED18 EEF2KMT TTC1 AHCTF1 CUL1 RBMXL1 U2SURP TFIP11 RPL23A GRWD1 KMT2D UTP18 SASS6 PFN1 DDX6 RAD51 OST4 JAZF1 ATP6V1C1 SDHD H3C13 NAT10 PPP1CB
POLA2 SMG5 ARPC4 BUB1 RPS19BP1 MRPL55 PSMD11 UBA52 MOCS3 PPP1CA MTPAP ACIN1 EP400 PSMD12 DDX20 STX18 FMC1-LUC7L2 NFYC RRP1 TTI2 BCLAF1 TOPBP1 NOL8 NUP88 TUBB8
BRAT1 GFM1 NCKAP1 EFR3A RPS5 SKP1 MED26 POLD2 GOLGA6A COX17 EXOSC7 UBE2L3 CYC1 SARS2 SMARCB1 TIMM9 CENPT VPS13D ISCA2 VARS2 RPL6 RPF2 RMI1 WTAP NDUFAB1
TPX2 NELFA GJA3 GEMIN7 NUP98 TCOF1 ROMO1 GNL3 SEC61B GCN1 GTF3C5 CCDC59 OGDH MRPL39 MYBL2 USP8 NOL11 NUP62 PPIE DDX51 TSEN2 ATP6V1D SEM1 SNF8 DOHH
RFK NFRKB TEX10 MRPL4 DOLK CFD PFDN5 ORC1 RPAP3 TSLIG3B TICAM2 ANKRD49 GTF2H1 WDR26 PPIL1 POLR2H SCD RPS27 USE1 RFC1 ATP6V1H DPY19L2 MRPS14 PNN ZNF254
WDR24 SLC25A3 ATRIP STRN HIRA CEP131 HEMK2 CSTF3 RINT1 DDX5 DDX11 BRD4 NUP214 RTTN HMGN2 IPO7 ARGLU1 PPIA MRPS6 HAUS8 MLST8 ESF1 ARPC3 RBAK-RBAKDN POLR1H
MRPL18 BORA TUBGCP3 RPL17-C18orf32 RAC1 KANSL2 TTK LIAS HECTD1 SPRTN CAMLG PTCD3 CR1L MPHOSPH10 MRPL16 TOP1 NBPF3 DHX36 NUCLEOLIN CLSPN STX5 IFITM2 H2BC13 PFAS H2AC20
LARS2 MRPS12 TACC3 RPSA CENPH GTF3C1 TIMM44 CAD NSA2 NUDT4 TIMM29 RFC4 POU5F1B OSTC DHODH GOSR2 SRCAP DHX16 GLE1 DIMT1 KRTAP5-7 MRPL38 SMC6 TRMT5 ATP5MF
RHOQ RNPS1 MRPL27 PDAP1 ZNHIT3 DLD INTS2 NOL12 PSMG3 GTF2F2 PCYT1A WWTR1 YY1 AGAP5 NPIPA1 CBLL1 PFDN4 GTF2E2 NOM1 RANBP2 POGZ SUGP1 ALYREF AASDHPPT PSMB1
NBPF11 GSTT2B GOLGA8K EWSR1 MCM3 SFSWAP RTF1 TMED8 DNAJC13 CSNK1A1 CENPC COPS2 LSM11 TAF8 SRP68 PPM1E DCTN4 DDX59 SPDL1 RBM42 KDM2A 729574 RPN2 INS OR5K2
RNF40 HGS DNLZ C19orf25 RRP15 TMEM184A MRPL49 DIS3 ZWINT CDK11A PSME1 SPTSSA SKIC8 SMC5 COG2 HLA-C SEC16A MAEA MRPL53 PTBP1 IFITM3 CHTF8 CNN2 IMPDH2 DDX21
SNRPB2 GTF3C4 VPS33A SPATA31A6 ZCCHC9 UTP11 DHX9 NOTCH2NLA DPM2 RPF1 DNAJC8 CFAP20 EEF1B2 UROD RNF31 MRPL34 PWP1 LARP1 CAP1 DLST DSN1 SDHC ORC4 MAP3K7 DCTN2
THOC1 NUP160 HSD17B12 ZC3H18 XRCC5 MYBBP1A ARFRP1 PMVK MRPL12 SKA3 NSL1 USP1 CINP METTL1 TBL1XR1 MRPS16 MRPS34 TFAM VPS4B SRRT STRAP FOSL1 RPL36AL MRPS9 STARD7
REV3L PRDM10 OR4F4 FCHO2 OR7D4 THAP11 EIF3H GNB2 CCT6A STRIP1 PRORP GTF2H2 AKIRIN2 ICE2 CRK CRIPTO BDP1 NOC2L ZNG1E WDR25 FOXL2 EIF4B YAE1 TMED2 NUCB1
H2BC6 EDAR UTP6 SEC63 H2AC12 PAGR1 PRKRIP1 NCOA4 PLEKHG3 DCLRE1B PDPK1 PPRC1 CFL1 CCNC RNF14 OR1J1 TRIP13 SOS1 RPP38 URB2 E4F1 ZFP90 PYM1 ZNG1C UQCRC2
AFG3L2 ARRB1 NPIPA5 MCMBP NUP107 TGS1 BCAS2 COX5A LINC03124 MED28 FNBP4 CWF19L2 PPP2R2A ZNF382 LRRC37A3 NBEAL1 NAA20 PDE4DIP LENG8 TIPIN COASY USP37 MRPL35 EXOC4 ACTR3
SRP19 SRPRB ORC5 RPRD1B TNNT2 TERF1 KLC2 DENR OR7A10 DDN GLRX5 RPL28 LCE1C UAP1 POP4 KLF7 C9orf78 PABIR1 DDX19A SDC1 DDX27 GFPT1 ATP5F1D MTHFD1 H2BC4
NFYB COX15 BUD13 ZW10 RPS21 GAR1 WSCD2 CWC27 COX5B YBX1 ARMC6 OR1E2 MYO1H ZNF658 TIMM13 POLRMT BET1 SMURF2 OLFML3 VPS29 SDHAF2 PPP1R10 MRPS22 TIMM23 SPDYE1
DDX1 EXOSC9 KNL1 SYT15 CCT5 ZNF676 RAD51D TUBGCP6 ARHGEF7 WASHC3 XRCC3 GPI MRGBP NOP53 COG7 PC MYADM NPIPB6 RAB18 TPRKB MFN2 PTPA UGCG ZSCAN20 PGM5
LARP4 ELP4 ZFP69B NPAT NOPCHAP1 POLE3 UNC50 RCC1L LTB4R2 MSTO1 LSM10 CCNL1 H2BC14 GALP BRD8 OR1D2 METTL17 NUP35 MRPL15 FXN COQ4 SRRM2 BRCA2 ZNF14 USP39
NUP155 RNF4 TBCE TBC1D3B LAMTOR4 PARS2 ARGFX NAA25 CEP192 XPO5 PIK3R4 INO80B FAM32A UBQLN4 ZNF407 CACNB3 COX6C SREBF2 VPS54 MRPL45 MOG ARPC2 PISD ASB4 OR2T3
CPOX MED21 MINDY2 TIMCC COG8 IGSF3 ADSS2 TFB2M BCS1L SARNP MRPL54 MRPS27 IDH3A VPS35 AATF MAGOH TTC4 STIMATE-MUSTN1 WBP1 OR6F1 ELOA3BP TWNK CTDNEP1 UTP25 BCAR1
KRT10 DPY30 GTF2H3 NKAPD1 ITGB7 UQCRB ORC3 KRTAP4-2 TPP2 TRMT61A SRP9 MRPL46 CERS2 ZNF574 AAMP H3-3A NAF1 ZNF442 LIN9 PSMC4 DR1 PSMD8 KIF22 MRPS35 PPP2R1A
DLG1 E2F6 RIOK1 BNIP1 ACTR1B EXOSC1 PALB2 ZNF506 RBM4 SYT1 COA7 NOLC1 SNAP29 CTR9 SRSF6 CARD10 TMSB10 E2F3 LIPT1 MRPS7 CTU1 GART ARID3A H2AX ETFB
ARMC5 FPGS TFDP1 CENPE SIN3A RUMY2 NDC1 MRPL40 ZNF317 WDR33 SLC9B1 COG4 EIF4G1 NAT8 BTF3L4 RBX1 UBE2C QRSL1 SEPHS2 CHLSN EPC2 MTRNR2L8 SLC35B1 VTI1B SDHA
CHCHD2 SLC25A26 ALG8 HOXD13 DDX19B MRPL41 ZC3H13 DDTL RABIF LRPPRC ANAPC15 PXN ALG12 DNAJA1 ST20 APC AARS2 PPP2R3C UBXN4 CFDP1 PDS5B GNB1 CA5A CDRT15P3 MKNK1
WDR70 PIGH MRE11 CASC3 TBP INTS14 ATP5F1C DDX46 DRD5 ZNF468 GTF3C3 DCPS GOLGA6L1 RELA OR8D1 FBXO11 NAMPT PRODH MEAF6 MKRN1 CPAMD8 PSD4 PRPF18 DPPA5 GOLGA6L10
PMM2 LRRC37B ATP5F1E KCNA10 BCL2L1 GAB2 OR1J4 UBE2S MRPL23 ATP6V0D1 TMEM170B SAP130 RMND5A ZNF335 RCOR1 ENSA SRPRA MEN1 GOLGA6D EIF1 TEDC1 CHTOP CDAN1 FDX2 GYS1
TSEN34 TUBE1 TEN1 OR7A17 CMKLR1 SLC25A28 CCT7 ZNF816-ZNF321P CNOT9 ATP5F1B CCDC174 ERCC3 PDCD6 NUP54 ZNF687 EGLN2 MYCBP LIN54 RNF20 RPL41 EXOC1 WDR46 UCHL5 EDC4 TUBA1A
UXS1 SDAD1 FCGR1BP PPY PSG8 PNKP WAC NDUFB4 ITGB5 SPG21 KCNC4 GGT1 THAP12 CHMP4B H2AC6 PTPMT1 CBX1 ANKS6 SPDYE2 WASHC5 GTSE1 NCAPH2 UBC GPATCH1 PRPF39
MTRNR2L1 NOL7 INTS15 DCTN1 ERMP1 RPL30 ANKRD17 YTHDC1 SGPP1 SLC39A5 GLMN SETDB1 RAB10 SLBP KCND3 JUN SCAF1 ZNF728 SLC25A19 LSM5 GRAMD1A INO80 TNNT1 MRPS24 SCNM1
FOXD4L6 HNRNPA2B1 TADA2A LURAP1L SEPHS1 PPAN-P2RY11 ANKH SLC4A5 H2AC4 MRPS18B MEX3A ANKRD18A MRPL13 NUMBL ANAPC10 DPH2 CDC42SE1 CHGA HAO2 CCNB1 CENPS DPM1 OR4E2 AVL9 ABCF1
CLDND1 MED29 FDX1 KATNB1 GPR61 C12orf56 TNPO1 BAP1 SINHCAF LIN52 DPM3 CHMP1A CYP2A13 FGF10 IYD PDGFC MRPL28 COX11 ZNF284 MRPL17 DPH6 ZNF253 GJD4 VRK1 UBE3D
LINC02875 PEX1 GATAD2A CORO7-PAM16 BRCA1 BRK1 ICE1 OTX1 MSRB1 SEC62 CDC26 OR4S1 SBK1 NDUFB6 POLG2 CCDC51 NPB FNTA CCDC78 HS6ST1 CD2BP2 PDCD7 PRRC2A CRAMP1 ARF1
IFT70A TTF2 MRPS25 NCAPG2 MRPS2 H2AC18 INTS10 HMGA1 MRPS28 UQCRC1 SGF29 WAPL ZBTB45 PDCL AURKAIP1 EIF3J GEMIN2 GAK SET BCAN ABT1 CYB5B SLC7A5 MRPL19 RHEB
GOLGA6L6 KCNC3 TEDC2 NCAPD3 NELFCD MAX METAP1 RPL7L1 MZF1 RNF168 RAB5C ZNF763 XYLT2 STON1-GTF2A1L FANCM RANBP1 TAF10 SAMD4B EXOC5 KANSL1 DICER1 WDR4 PALM2AKAP2 EGFR CDC50A
BIRC6 H2AC8 MCM10 LAMTOR3 UNC45A SLC29A4 MRPL14 MTG2 HOXA13 BHMT2 FAM133B WASHC4 KIDINS220 PNO1 TMEM127
